# CRCGN015_MCF10A_48H:K09

Organism: Homo sapiens
Source: Harmonizome dataset Carcinogenome Chemical Perturbation Carcinogenicity Signatures
Set type: small molecule perturbation
Association: gene-small molecule perturbation associations by differential expression of gene following small molecule perturbation
Measurement: gene expression by L1000 assay

trichostatin-a 1.11 um perturbation at 48 h in MCF10A (Carcinogenome)

Increased expression (1000):
NUCB2, KIF5C, DLK1, ADGRL1, PRAF2, RING1, NXPH4, DHX16, ALDOC, NFKBIL1, HSPA1A, SYP, CCNA1, SPTBN5, HMG20B, SSTR3, SKIC2, VAV1, CDK5, NFIL3, PPFIA3, DYRK3, CRYZL1, ATF3, SCN4A,
GDAP2, PDZD7, SH3BP5, B3GAT1, TBC1D17, ZNF331, GRAP2, LYPD1, TRAPPC6A, MAPK8IP2, ABCD1, ST3GAL2, HPCAL1, CUL7, LGI2, CLBA1, SYNDIG1, CRBN, KLHDC3, KIAA1614, CLEC16A, CDC37, CACTIN, CEND1, FICD,
RAB4B, RNF122, SNIP1, SPSB3, MOSPD3, RBM15B, ST8SIA5, DNAAF3, CLDN9, GAL3ST4, CACNG2, PPIL2, HUNK, CDC45, MOCS1, TBC1D8B, TM7SF2, YBX2, SLC28A1, LGMN, CNPY4, ARSA, ZC2HC1A, ZBTB22, SPANXA1,
TSPOAP1, CNMD, EXTL1, RORC, ATF7IP2, KCNJ5, PACSIN3, DHRS2, MADD, CETN1, TCF20, TRMT2A, TMEM259, WHR1, EVX1, GJC2, KLK14, MPPED1, MAGEH1, CPLX3, FAM107A, ETV6, DAGLA, PTGIR, SCNN1D,
IFT27, UNC5B, SNAP29, CILK1, KLHL26, SNTA1, CLTCL1, LIMD2, CELF3, CHRNB2, STIMATE, TNFSF8, CPNE6, ABCB9, SSBP2, PSMD13, SIGLEC9, MKRN3, CBX4, SV2A, PCDHGA9, ROM1, CRMP1, LIN7B, GNAT1,
KCNAB3, MAGEC1, LOC102725023, WDR46, CFAP69, TCEAL2, GTF2F1, TMEM59L, SALL2, SRF, NIT1, ITIH4, CDADC1, SHC2, ZFAND3, ENAH, DFFB, ANKRD46, ZMAT5, PLA2G6, WRNIP1, HOXB1, OBP2A, CCNJL, IL11RA,
GMEB1, LSM14B, TYW2, APLP1, ROGDI, TRIM62, UBE4A, FGF21, COLQ, CYB5R5, WNT6, TRIM24, ST3GAL5, LRRN2, ALX3, PRSS50, SYN1, GMPR2, MROH7, BBS9, SLC24A4, MUC3B, SERPINA5, FBLN2, KCND1,
VCY1B, MC4R, PTPRN, CCDC87, CADM1, DRP2, PITX3, TPSD1, BAHD1, PRDM12, AMHR2, PPP6R2, ELAVL3, GPR162, TSHZ2, THY1, PGPEP1, MAGEC2, PVRIG, DNASE1L2, INKA2, GNGT2, PLD3, ZKSCAN3, NAA11,
PLA2G7, OR1D2, KRTAP5-3, ADCYAP1, PID1, IZUMO4, ZNF277, MAP4K2, TUSC2, MKNK1, SNPH, CALCOCO1, CYP11B2, BBS10, PRR7, APBB3, CHST5, GNB3, ZNF79, FCHO1, JCAD, TRIM36, PDCD1, PCCA, DYRK1B,
ZNF197, KCTD13, CRX, ABCA1, CSAG2, FBXL12, HABP4, UPK1A, SUSD4, KCTD17, SLC8A2, GCAT, GCDH, APOC2, GPATCH2L, CAV3, EPHX1, TRAPPC14, RGS17, APBB1, SLC6A7, RAX, G6PC2, POMC, PTP4A3,
DDX25, TREM2, PRAMEF13, STX5, GPR31, SOX5, PICK1, KCNQ1, SLC16A8, RGPD1, CLUL1, PCDHA10, SNAI1, ZBTB44, FKBPL, PKD1, KIFC3, MAPK8IP3, DKKL1, PDE6D, GPRIN2, IL11, PTPN1, MEGF8, NGFR,
SCN1B, ADRA2B, PEX16, PRX, SHC3, BCL9, SETD1A, CP, ZFP91, OR10H3, BEX3, MRPL37, SMUG1, CACNA1H, ADAM30, IL9R, VENTX, DMWD, AP3M2, CRELD1, ADAM11, IL1RAPL1, FAM90A1, GAGE8, LRRC32,
COL5A3, GMPR, SLC17A7, KLF9, ZNF205, FKBP8, DNAJB5, SHFL, PRSS53, IL36A, NGF, OPLAH, NOS1AP, CDK11A, DRD5, TOM1L2, AMN, IL25, MEA1, TERT, ZFP36, TMEM53, ZNF175, CRYGB, PLAG1,
WDR5B, MC1R, LGR5, TEX14, PCBP3, CNNM2, THEMIS2, RFX1, OXCT2, QPCTL, DHX58, CNOT3, NELFE, GLT8D2, CFB, GJB4, NXPE4, AMT, CCDC71, DAPK3, MKS1, DCAF15, SDK2, MEF2D, SHARPIN,
MAPK11, ACR, SPHK2, PPP4C, ZNF778, SPI1, SARM1, CD300A, NRL, PSKH1, TMEM143, AGK, CARD9, FRMPD1, DOK1, CST8, GJA8, PBX2, PRKACG, FPR3, TRPM8, CACNA2D2, ISYNA1, GPR137, SSX5,
ATP1B2, PNMA3, ZNF446, MPPED2, RASGRP2, CADM3, HHLA1, SPTB, CDK20, GP9, GPR75, PRAMEF12, GALNT8, WDR25, SLC5A2, PDE9A, SLC8B1, ACTL8, TMPRSS5, CDKL3, GRPR, ZNF221, TAOK2, ASGR1, ESS2,
CATSPER2, MMP19, NPRL2, CTAG2, GIPR, TDRKH, RUSF1, ARVCF, DUSP9, ASIC4, OXT, KLHDC10, HSF4, PPIL6, TNNT3, KIR3DL3, RBMY1J, LTB, EEF1AKMT4-ECE2, ITGAX, MED9, TRIM45, CEMIP2, SLC1A6, PHF1,
NEUROG3, RGL4, IRF2BP1, PSMD4, NDOR1, ING4, RRP9, BRS3, TMEM186, AIPL1, SLC11A1, KIAA0319, FLT1, MRAS, NRIP3, CACNA1G, THRB, ITIH1, PCDHGA10, CCIN, KLRF1, TSPYL5, GPR45, ATP1A3, LINC02210-CRHR1,
DEPDC5, SLC9A3, MIER2, DNAL4, SLC22A17, SPAG4, CEP164, MPP2, ARHGEF15, MAPK8IP1, BET1L, HS6ST1, JUN, NEU3, PI4KA, PLPP3, CNTN2, MYO16, PIAS4, EYA3, DMPK, CCL7, FUZ, ZNF671, KLK1,
IQSEC3, SLC2A4, ZPBP, NXPH3, OR2H1, RPAP1, CHST1, ATP1B1, AGTR2, FANCE, MAPRE3, RAB6B, PHF13, SLC25A4, CUEDC1, LHX3, TBL1Y, BAIAP3, HTR1A, FTSJ3, RANBP3, EDC3, TRPA1, POFUT2, NKX2-5,
TFDP2, PMFBP1, ZNF324B, SIK2, ARHGEF12, TMEM223, MAGEA8, RNF40, AGAP2, TMEM161A, CYP21A2, NPHP4, AHDC1, TRIM52, CAND2, ADM2, INHBC, METTL25B, PIK3R5, HRH2, RASA4B, HRH3, SENP5, USB1, BCL6,
TEX13B, ABHD8, OSGIN1, PSME3IP1, ACOT8, OR1E2, ASCL3, AKAP3, EPHB1, IFT46, ACTL7A, ZFPM2, RGS6, GBX1, SSTR4, CASP9, RNF5, NR5A1, ARHGAP9, SGTA, CRTC1, RASA4, BZW2, ZNF222, CDX2,
EML1, SEPTIN4, VPS11, NPTX2, ADRA2C, GDAP1, SYNGR1, GRIN2A, CST2, ZNG1A, TCEA2, TMEM121, SOCS4, P2RX6, ZNF444, ADAM21, COL8A2, KATNB1, LIN37, AMOT, TKTL1, ARHGAP33, RNF186, CSF1, ATOH1,
ACAD10, RARG, ZNF248, KIAA0513, HINFP, RASAL1, FSHB, GPR21, KIF5A, LBP, H2AP, ARSF, SOD2, PPP5C, CCDC25, KIR2DS2, KCNA1, RNF128, RAP1GAP, CSNK2B, GRM4, KHDC4, RASL11B, HROB, MOGAT3,
BARX1, NPTXR, BCORL1, ALKBH4, TPMT, RFPL3, RBP3, RAB3A, ETV2, TRPM2, SEMA7A, PDE1C, DOC2A, DNTT, UBE2L6, PROP1, CCDC9, PEX6, HAND2, NFS1, TLL2, ATP4A, OR10J1, C3, RHEX,
LSP1, KCNMB4, SNAPC2, ARHGDIG, GLI1, TRIM66, SDC2, PLA2G4B, PLA2G15, NANOS1, TCP10L, CLDN14, LMAN1L, SBDS, ADAM29, ADH1A, GUCA1B, TRIM3, RNF25, CHIA, KIR3DL2, CAB39L, FLNC, RALYL, ARHGEF18,
PSENEN, LOC107987462, RAB3IL1, GRM3, PAX8, TRPV6, PRLH, TAF11, KCNJ14, HADHB, KCND2, CCDC15, DPP6, C8B, PILRA, SUGP1, CACNA1C, TUBB2B, SAGE1, MYO15A, COL13A1, SH2B3, TRHR, CCDC28B, PCDHB6,
RASA2, ARRB2, PRH1-TAS2R14, SIX6, TMEM8B, GABRD, PPP1R16B, DCAF1, CABP1, LOC124900388, PCDHB1, GTPBP2, HOXC5, KIR2DS4, SLC66A3, NTN3, BRF1, DNAH2, SSPN, TACR2, RADX, ENO2, USP18, TBX21, ICAM5,
ZNF768, ASB6, HTR1E, ZNF835, CYP17A1, SRRM5, PDE4A, ZSWIM8, MAGEA2B, MAGEA9B, GFRA4, PCDH17, KIR3DL1, PFDN6, GFM1, ATP6V1E1, ROBO3, KIF17, IFT140, CARD14, CD101, CUL9, NEUROG1, PTPRD, DNAH3,
PLXNB3, YPEL1, PDE1B, PPFIA4, WDR19, PIK3R2, SERPINI1, TRIM49D2, MAST3, CEP72, ZNF324, PAX1, GPR63, SMPD1, YIPF1, GHRHR, TBX6, ARMCX5-GPRASP2, TM6SF1, SPATA6L, LSAMP, TREM1, EXOC6B, FSTL4, CRYGA,
RIC3, CBX6, CELSR3, FGF18, ARPIN-AP3S2, MNX1, SYNPO2, MTMR10, AFF2, ATP6V1G2, HPCAL4, SLC9A5, CRY2, BICDL1, SLC34A1, BRSK2, CSRNP2, RTF2, MSI1, VAMP1, PDE6A, NPY4R2, IFT70A, SYNGR4, HCN2,
E2F1, NALF1, AGFG2, CBX7, VWA7, GPR132, NGB, MYBL1, MAU2, TRAIP, OTOR, OPN1MW3, MAP3K19, RIC8A, CLCN1, FXYD7, NPFFR1, SMR3A, CYP2J2, GPR3, PLSCR2, ARMCX4, GDF9, NR4A1, CLEC5A,
SRCAP, RGSL1, ZNF473, BEST2, CFHR2, SCG2, CCL4, DAAM2, SLC7A10, TSHB, RARA, GRK1, ZNF350, PIGQ, RSPH6A, DCAF13, C3AR1, FKBP6, DDR2, TRIM39-RPP21, LAIR1, DAO, STC1, USP20, RNF216,
DDX27, SSX2, CA7, EPHB6, GHRH, ZNF212, AVPR2, NFATC4, LOC107987479, OR2H2, CLSTN3, VPS16, INHA, ORC3, NKAPD1, PNPLA2, SCN2B, PLPPR4, VASH1, WASHC5, BTBD2, NOX1, GABRB2, CPE, TBC1D15,
HIC2, DSCC1, POM121L2, ETV3, POLM, KCNH4, CLPTM1, DLX4, OGFR, DRD2, TFPT, SPTBN4, DHPS, CCDC134, ONECUT1, SOBP, ZNF74, IDUA, CT55, LZTR1, HECW1, CIITA, DNAJC8, OPRK1, RBM8A,
TERF1, KCNK3, TUT1, ANO2, C1QL1, AMH, GSTT4, TOX4, REM1, ZP2, NOSIP, TMEM158, CAPN10, CA6, MIMS2, CCL24, LRRN3, IL18BP, OR2F1, CIBAR1, TCF15, AMELY, RUBCNL, SLC1A7, CDX4,
SBF1, CSPG5, PRRG3, NFE2L3, TMEM120B, LLGL1, PRR16, VPS39, PTPRS, TOP3B, JAM3, PWWP3A, OR3A3, GRN, HIGD1B, MAP3K12, TAF1C, ACTN3, ADGRG2, NME7, DDO, SCN8A, INTS3, DOK3, CBFA2T2,
SGMS1, SKI, ZNF613, KIF1A, TCF7, PTGER1, PDGFRB, PPP2R5B, CMTR1, C4BPA, VPS52, IPO13, TEX11, COL1A2, SNX27, CIRBP, NEURL1, SYT12, DOK5, BMP8A, NOC2L, FLOT1, CAMK1D, ADGRB1, UNC13A,
GYPC, FGF14, ZKSCAN5, ITIH3, SAMD14, INTS1, VPS33A, SLC6A3, DOCK4, COQ8B, IFNA21, ZNF629, BNIP3L, WDR73, PLEKHH3, CEMP1, LEF1, GJA3, SPOCK3, PTPRT, TNFRSF13B, NXF2B, TAS2R13, FNDC8, MAT1A,
RAB26, OR12D3, GLI2, BMP7, CALCR, FNDC11, CAMK4, SIRT2, TLE2, PIP5K1C, SERGEF, TP53BP1, GTPBP3, GPNMB, MSR1, CACNA1A, AKAP4, MAP3K10, ZBTB48, DKK3, WFS1, GEMIN7, ADGRB2, DIPK2B, NHERF2

Decreased expression (1000):
KRT14, HSPB1, ANXA3, PLK2, MYC, ACOT9, TUBB6, LRP10, RGS2, PCBD1, SPRR1B, DCK, ELOVL6, MSMO1, COL17A1, INPP4B, SLC35F2, CDC20, KRT7, KRT6A, S100A8, PCNA, ADI1, JPT1, PGM1,
KIF14, H2AZ1, S100A14, PRDX4, DSG2, FGFBP1, KCNK1, ITGAE, LOC128966597, ST6GALNAC2, IGFBP7, CCNA2, SPRR1A, FERMT1, S100A11, VAMP8, SLC25A46, DNAJC9, CDK7, IL18, TNIP1, CCNB2, CDA, HMGB2, NNT,
YARS2, KIF20A, CTPS2, CTSC, GFUS, MELK, ENOPH1, NIT2, PPRC1, PPP4R1, CDK1, NSMAF, ASCC3, REXO2, IRAK1, S100A2, KPNA2, FHL2, HNRNPF, DNM1L, DCTD, HOXA10-HOXA9, PYGL, KRT6B, TXNDC9,
CKS2, SPRR2B, BMAL2, S100A9, WDR82, GPR87, SYNGAP1, EPCAM, ABCE1, PRC1, KLF5, CLCA2, IGFBP6, CNIH4, HSPD1, NETO2, SH3D19, MRPS16, DERA, TLCD3A, ETNK1, PTGES3, IRX4, CRCT1, MAPK13,
SPINT2, TSPAN1, MAP4K4, DYNLL1, LAMC2, REEP5, PDCD6IP, YTHDF2, ZBTB35, RPN1, AKT1, MAD2L1, RALB, AVEN, ANP32B, CNDP2, RAB25, RAB38, CDC25B, TMED3, KRT17, KRT16, ARPP19, EZH2, RNPEP,
SUCLG2, VDAC1, HACD2, DSG3, MRPL12, ANXA7, MZT2B, BAG3, TAX1BP3, PLK1, IVL, TTK, SERPINE2, TMOD3, F2RL1, GPRC5A, SMAGP, RAI1, ARPC1A, GOLM1, DUSP14, TMSB4X, MEX3C, ASPM, HMGA2,
PPP1R14B, SERPINB3, ENTR1, SLC25A5, RPS26, ERLIN1, RACGAP1, MGST2, TMEM267, TSPO, ESRP1, TCERG1, STAP2, MTPAP, INAVA, HNRNPAB, TGFBR2, PPA2, TM9SF3, BHLHE40, CSTA, KIF23, CD320, CMPK1, RPIA,
CAVIN2, TACSTD2, STOM, SPPL2A, MCM9, HSPE1, MZT2A, ANAPC1, G3BP1, NUP54, CCT3, PMF1-BGLAP, CEACAM6, TARS1, UCK2, UTP20, HEATR3, UPF2, S100P, RNASE7, SOX15, ANXA8L1, IARS2, LYPLA1, BAZ1A,
FSTL3, SERPINB1, ELOF1, MST1R, OAT, CKAP2, PPP2R2A, CASP7, VPS28, RAN, MRPS2, WDR43, ALDH3A1, MID1IP1, DLGAP5, SPTLC1, UROS, CNRIP1, MPZL2, ECT2, PTPN13, HMMR, EMC6, XPO1, SRSF2,
COQ2, MAPK1IP1L, UBE2E1, TOP2A, RPL35, FXN, SLC27A2, CRTAP, MCM6, CENPU, LAMTOR3, PRNP, LGALS7B, WDR1, TIMM9, RAD23B, ACTG1, SLURP1, TIMM13, NME2, PDLIM2, SLC39A4, CCDC6, PPP1R8, EXOSC8,
PSMG2, ARL6IP5, FIS1, ZNF207, QDPR, STAT6, DECR1, OXCT1, UBE2D3, PFKP, PLAC8, LGALSL, GJB3, NOP10, FKBP3, SELENOT, MKI67, WDR12, DKK1, MCUR1, ACY1, CLIC4, NELFB, PTER, NT5C,
MTHFD1, MISP, COX7B, DEPDC1, NOLC1, ATIC, SUB1, PTPN3, SLC3A2, GGNBP2, SLTM, SMYD2, SET, PTK6, HSPA8, ANKRD17, ARHGEF5, ARPC3, VANGL1, PPP2CA, DUS1L, C1QBP, SLC35D2, PFAS, TACC3,
DENND10, CCDC59, PARP4, LPGAT1, SNRPG, PON2, TWF1, PLEK2, CDC123, GMFB, TACC2, UBE2A, SREK1, C1GALT1C1, SELENOW, RHCG, MARCHF7, ZNF185, DSG1, ITGB6, MTHFD2, PBK, FBXW4, TMEM185B, ARL6IP1,
ALDH1A3, TJP1, BICD2, DSC3, LAMB3, BCAR3, TPX2, SMC4, BCLAF1, LAD1, YAP1, CHEK2, CLOCK, CENPA, SNX5, RFX7, GJB5, PSPC1, IARS1, ZZZ3, CLPX, UBA3, PFN1, TLK1, LAMB1,
FAM20B, TSPAN4, DBF4, OAZ1, RBM3, CSK, STX17, EIF5, KRT5, SHCBP1, ANP32E, HEATR1, TCEAL4, KIF11, MEMO1, LY6D, GCNT1, CLTA, DAZAP1, METTL8, RCOR1, DTL, TNFAIP8, TJP2, MTDH,
MSL2, COMMD8, HMGB1, CLIP1, DCBLD2, NFKB1, RANGRF, COX5A, ASXL2, SPAG1, FASN, YWHAZ, CLTB, RPS27A, CXCL13, FBXL2, ZNF750, HSP90AA1, IGF2BP2, SMC1A, MAP7, ZWINT, ARPC5L, PCLAF, C1GALT1,
LOC112694756, CASP6, FTSJ1, ZMYND11, TMA7, VPS4B, MRPS7, BNC1, CENPC, BLCAP, PDGFC, KCTD9, HJURP, RPS27L, AP2B1, HSPA4L, SLIRP, PMPCA, LIPG, FSTL1, MRPL23, BZW1, TBC1D3G, FBXO5, TMEM131L,
CDV3, S100A7, SLC6A14, TMEM131, AKAP10, MCM3, IDE, ORMDL2, CEP55, ENDOG, NDUFB1, PDS5A, ADGRG6, TRIM28, PPCS, CDKN2AIP, PPA1, FOXM1, RBMS2, UBA1, PLOD3, BCL10, SHOC2, AFG3L2, HMGB3,
DNAJC1, TMX1, NDUFC1, SLC35A5, TBC1D2, FASTKD3, SEC23A, DDIT4, CTDNEP1, CNOT9, HPRT1, PAICS, COMMD3, PRPF39, MTCH2, PROCR, MCM5, SRSF3, RPAP3, HNRNPDL, CSE1L, SRMS, OVOL2, TRAPPC2L, ITPRID2,
MRPL3, ACTN1, SMG8, ZFX, SRP72, MRPL58, RAB11A, FLNB, SP3, CCNI, CALML5, HERPUD1, NDUFB2, SH3YL1, TRIM16, G3BP2, RPP25, CTSV, ARL2BP, CTSL, PRPS2, SEC16A, ZNF587B, HNRNPM, LMNB1,
COX6C, GUF1, SLC25A3, TMPRSS11D, POLA2, MRPL35, BRCC3, GCNT3, SIAH2, MAP7D1, HIPK3, CDKN3, UGCG, EPRS1, ELOVL1, IRX5, BLOC1S1, KDM3B, ALDH18A1, PABPC1, DCLRE1A, EEF1B2, GRWD1, SMAD2, TRAM1,
KLK10, KRCC1, PHF11, PGRMC1, TOP2B, ABI1, PPP1CA, TIPIN, TMEM33, SEC11A, GDI2, COMMD3-BMI1, YWHAB, CBX3, PERP, PHF2, IMPA2, DNAJC10, PTMA, AGMAT, COQ4, RASSF1, ATP5MF, TXNDC5, PRKAA1,
NRBF2, DCPH1, AHNAK2, RPS27, AIMP1, CBLL1, SEPHS1, PUF60, CTPS1, ACOD1, NCAPG, EDF1, RBMS1, GLB1, HMGN1, RPL17-C18orf32, EOGT, STK25, SPINK5, SPRR3, OXSM, S100A10, CAB39, AVPI1, MAK16,
LASP1, BAG4, PAXIP1, CDC42SE1, ZBTB24, CAPRIN1, MTMR6, CLIP4, ASDURF, AURKA, ECHDC1, ZC3H7A, GNAI1, ADCY7, LANCL2, RAB32, XPOT, ADRB2, EPHA2, ORC6, KDSR, DHX29, ITCH, RPS15A, VWF,
CCL19, CORO1C, NEK7, NCAPG2, CD58, AGA, SIAH1, PSMA3, RBBP7, RNF38, CDCA3, CASZ1, TOR1AIP1, F8A2, CDC73, HNRNPD, PSMA4, CRYL1, SKAP2, NCOA4, PRRG4, SLC25A24, LTBR, FOXD1, FXYD3,
ARMCX5, TPGS2, PSMD8, CCT6A, PROSER1, RBM47, VAPA, TMSB10, RBM10, NME1, P2RY2, MTX1, CSNK1A1, FOXN2, CHPT1, NUDT15, MSN, SCYL2, HACD1, SLC16A4, MRPL15, SINHCAF, CCT4, FXYD5, RXYLT1,
MRPS15, FZD6, EIF4G1, ZCCHC8, COL4A2, CLIC3, SRPRB, OLA1, DDX39A, MVP, NHP2, CENPX, EIF4E, EMC8, GINS2, KRT81, CDK4, CBR3, FRAT2, ALDH9A1, ITGB4, ANXA1, CS, MAP3K1, SIGMAR1,
NOP16, ACTR3, CARS2, DHTKD1, NOC3L, ARPC1B, JMJD1C, FKBP11, SLC75A1, CD151, SEMA4D, PRELID3B, KRT18, RNF103-CHMP3, MCRS1, CAND1, SLC6A15, TMEM11, MTUS1, OSMR, CYP51A1, PALB2, NDUFA3, TSPAN14, YME1L1,
HSPH1, UBE2C, PALS1, SOAT1, CAPZA1, GSTP1, HINT1, UFM1, DCPS, EIF4EBP1, PCBP1, YAF2, SEC24B, ATP5PD, RBBP4, CSTB, ATG3, ASAH1, RCOR3, PPID, RPL18, SCD, GRSF1, CAV2, SLC25A6,
STMN1, PRMT5, SERPINB7, TXNDC15, SERPINB13, TSPAN3, ACSF2, UQCR10, POLR2H, SNX24, SUZ12, CCND1, MPZL1, UCKL1, MICU2, EFEMP1, RPL21, SLC39A6, GEMIN4, RPL18A, EFHD2, SLC25A40, IQGAP1, ARHGDIB, FOSL1,
ASAP2, PPP1R13L, RCN1, SERPINB2, POLA1, NDUFAF4, CNPY2, RPS19, ATP5F1A, TRIP12, RFWD3, F2R, LBR, MAPKAP1, UBP1, FLRT3, RMND1, COA3, KLK5, LOC124907782, HDAC2, RIPOR1, ARHGEF2, UQCR11, EIF4A1,
VCP, MBNL1, CTAGE8, SACS, MAP2K4, MIS12, MLANA, TSPYL1, NDC1, KIF4A, MYZAP, PSMB8, GUK1, RAB5A, FABP5, ZBED2, NMU, TMPO, CACYBP, MCUB, GTPBP6, TOM1L1, ALG5, CRYBG1, SYNCRIP,
WAPL, RPL36, RBFA, PYGB, RPL39, HNRNPH2, TASOR2, SESN1, STN1, PTPN20, GAPVD1, BAZ2B, CSTF3, STAMBP, ARL5A, HPS6, GTF3A, TTC19, SELENOF, ATP5F1B, RETSAT, TUBA1B, ADO, SULT2B1, UQCRFS1,
NPR2, BASP1, PALM2AKAP2, ALX1, VAT1, REEP4, PLCB3, ISCA1, CTSH, HMGCS1, RAP1GDS1, CCNG2, CTCF, BUB3, CKS1B, KPNA4, RHOA, RAB1B, ATP6V0E1, POLE2, SETBP1, WSB2, YIF1A, KCNJ15, APRT,
UBC, TNFRSF10B, DNMBP, ZNF593, KLF10, PGLS, WWTR1, YWHAH, ERH, SGCB, KRT34, MICAL1, TM9SF2, BIRC5, TUBB4B, POTEF, PUS1, PTGES, NOL8, CCL21, NME4, KRT15, ABHD3, DIMT1, USP1,
FAR2, DDX46, GRID1, RAB27B, NT5E, SSNA1, PHKA1, HACD3, ERAP2, LSM3, CRTC3, URM1, KIF5B, GALNT15, ACTR10, CXCL8, FBXO28, CERS2, ATMIN, AGR2, PI3, CDK6, RAB11FIP1, CXCL1, MCC,
EIF3A, UBE3C, LRRC59, BCAP29, HNRNPA2B1, ASL, ANAPC15, UTP3, CCT5, SLC2A4RG, RAB27A, CAP1, NPEPPS, SORBS3, RPH3AL, UQCRC1, LOC102724428, CD24, RPS8, LAMC1, PEBP1, TFB2M, RPP38, DUSP7, CTSG,
SEH1L, AATF, NDUFB11, SLK, STK26, LARP4, CAPN7, RTRAF, VEGFC, ING3, PKP3, IL22RA1, BAG1, CLDN1, MBNL2, CCNT2, RIOX2, ABRAXAS2, RAB4A, MDFIC, UBB, PAIP1, PRPF38B, RANBP9, NSD2,
YARS1, ADGRE5, AKAP8, GABPA, IDI1, GSTO1, RLIM, LY75-CD302, MTX2, PITRM1, ZDHHC24, UGGT1, CAPNS1, ARPC2, KRT8, KLK11, STAM, PTBP1, ICE2, TBC1D1, ADRA2A, SEC31A, DARS1, NUDT18, TAF9B,
RRAS2, SYNE2, CENPN, RPL12, DDX54, MRPS30, CRLF3, TFF1, ASAP1, FAM222B, TAF1D, HNRNPK, CENPM, PTPN12, ATP6V1G1, MEPCE, UPP1, ADH5, MYO5A, FANCI, IER3, SERPINB4, BARD1, NT5C2, GRPEL1
